# DC-17-EL33_10uM

Organism: Homo sapiens
Source: Harmonizome dataset NIBR DRUG-seq U2OS MoA Box Gene Expression Profiles
Set type: drug perturbation
Association: gene-drug perturbation associations by differential expression of gene following drug perturbation
Measurement: gene expression by RNA-seq

Dose=10uM, 10-Methoxy-2,2,4-trimethyl-5-prop-2-enyl-1,5-dihydrochromeno[3,4-f]quinoline, Glucocorticoid Receptor (GR) Modulators targeting NR3C1 (Novartis, 9906282)

Increased expression (4):
- MYL2 (myosin light chain 2)
- MTHFD1 (methylenetetrahydrofolate dehydrogenase, cyclohydrolase and formyltetrahydrofolate synthetase 1)
- SERPINE1 (serpin family E member 1)
- MORF4L2 (mortality factor 4 like 2)

Decreased expression (4):
GPBP1, MAGED1, UBR7, TP53RK

Link: https://pubchem.ncbi.nlm.nih.gov/compound/9906282
